# CPD001 MCF7 24H-mitoxantrone dihydrochloride-10.0

Organism: Homo sapiens
Source: Enrichr library LINCS L1000 Chem Pert
Set type: genes differentially expressed after treatment with a drug or compound
Resource: https://clue.io/

Up-regulated or higher (148):
AASS, ADCK2, ADRA1A, AKIRIN2-AS1, ARHGAP19, ARHGEF10, ASAP2, ATOSB, ATXN10, BBIP1, CACNA1G, CAD, CEP76, CLOCK, COPZ1, CPD, CUL4B, CYLD, CYP1A2, CYP2E1, DDX28, DDX31, DTX2, DYRK3, ERG,
EZH2, GRK6, GSAP, HAX1, HBB, HMOX1, HSPA1L, HSPG2, HTR3A, HUNK, HUS1, ID4, IFNGR1, IFNW1, IGF1R, IGF2R, IGFALS, IGKC, IL16, ITCH, ITGA2B, ITPR1, JMJD7, KCNQ2, KDELR2,
KDM4A, KIF22, KNL1, L1CAM, LAMA2, LAMP2, LASP1, LDLRAP1, LGR4, LIG3, LILRB3, LOC145678, LOX, LRP3, LY75, MAB21L1, MAPK14, MAPRE3, MEIS3P1, MPP3, MPZL1, MT1G, NAP1L1, NBR1, NCR3,
NEMP1, NEU2, NOS2, NOX4, NPAS2, NPR2, NPR3, NPTN, NR0B1, NR0B2, NR3C1, NR4A2, NRP1, NRXN3, NSUN7, NTRK2, OCEL1, OPRPN, PAH, PATJ, PAX4, PDE4DIP, PIGF, PIP, PIP4K2A,
PLCE1, PLXNB2, PPFIBP2, PPIA, PPP2R5D, PPP3R1, PPP6R1, PRDM4, PRDM5, PRDM9, PRKCI, PRLR, PRPF18, PRR16, PTMA, PTPRC, RAB3GAP2, RBM42, RENBP, RGS9, SEC63, SHTN1, SIGLEC8, SLC27A3, SLC29A1,
SPICE1, SRC, SYNRG, TAF4, TAFAZZIN, TAPBPL, TBC1D1, TBX10, TCF12, TCF3, TDRD3, TJAP1, TM4SF1, TM9SF1, TMEM161A, TNFAIP8, TOMM34, UCP3, ULK2, WFDC8, ZBTB24, ZFAND5, ZNF407

Down-regulated or lower (166):
ZNF79, ARHGAP25, ASMT, JMJD6, OXCT1, CD86, ELF5, ASIC3, CDC14B, PIN1, HLF, HROB, ZNF586, BABAM2, ANXA11, CTSD, GPATCH8, EZH1, ATP9A, ERAP1, CD84, ARG2, SLC25A14, ARPP19, RAI14,
UTP25, DAG1, CENPC, SPAG7, FAM163A, CEP112, CD6, CREBBP, HADHB, CASP10, CCDC33, SMNDC1, CDK1, EML3, SGCB, IFNA2, ESRRA, DSCR4, GFI1B, PVRIG, SLC35F6, DBP, CAMKK2, CD3G, GPR161,
CAPRIN1, ZNF783, DOT1L, GTF3C2, DDX19A, TMCO1, ATXN7L1, HLTF, CCL5, CEP83, CCHCR1, CDK14, FBRS, DCP1A, NUP93, ALDH3B1, TMEM230, CCL18, BTG3, ATG9A, CACYBP, DNAJA2, ABLIM1, AGK, ADGRB1,
USP14, GLP2R, DHRS2, PRKACA, PSMD2, DIAPH1, CALCRL, PAK6, TMEM97, C2, CROCC, ESPL1, SKIC2, CAPNS1, CNTN2, CENPM, ENPP1, ALDOC, GNPDA1, EGFR, C9, ARL3, INPP1, ADAMTS2, CRYZ,
JADE2, DSP, TNFRSF21, DNAJC22, C6orf62, OXA1L, CCNT2, WIPF2, HAND2, CALM1, CACNB1, NNT, CTNNA1, EPHA7, MNAT1, FCAR, CASP3, ARHGAP35, RETREG2, IPO13, ARID5B, CHD3, HCG4, FKBP4, AFM,
ABCD1, FAM13A, ZNHIT2, ATP2C1, FLOT1, PCM1, HFE, EBP, GNAS, COL8A1, CA12, CSH1, COL1A1, STAT5B, ARIH2, ATAT1, FASTKD2, APMAP, EID1, HLA-DRA, EEF1D, HIKESHI, HMG20B, CCT8, FGFR2,
ELK4, CREB3L1, CREBZF, ADGRG3, DNAJC4, PGRMC1, ZNF451, METRN, CYLD, CCDC40, HARS1, HNRNPH2, ELK1, BAHD1, SORBS3, DCPS
